Slam Reside Mantle Zone GSE136303 2
Homo sapiens, Enrichr library RNAseq Automatic GEO Signatures Human

Study: GSE136303
Set type: genes differentially expressed between conditions of a GEO RNA-seq study

Up-regulated or higher (250):
RNF19A, IL6R, ACTN4, KLRB1, DUSP6, CD2, RHBDD2, KIF11, PHLDA1, PPP2R5C, IL2RB, OPTN, SRGN, CTSA, LIMA1, PARP1, CENPF, STK24, ARHGAP35, ICA1, PLXND1, RALGDS, SH2D2A, KAT2B, CHST7,
KPNA2, NCAPG, ALOX5AP, TRIM8, RAB27A, CCR4, TNFRSF4, CD99, MKI67, JARID2, KIF23, LAX1, CDKL2, SIPA1L2, TBX21, MAF, TLK1, PTPRJ, SURF4, ZNF831, RGS2, SH3TC1, FABP5, SLC7A5, ZSWIM8,
PPP1R16B, MYO1F, ARHGAP10, PRKCB, SEL1L3, SLC9A9, SPTAN1, CDYL2, IQGAP1, ATXN1, ALCAM, NETO2, EPS15, CXCR5, LASP1, GSE1, MYL6, PHTF2, CCL5, TOX, TUT7, SRXN1, ADAM19, RAB37, WNT10A,
CST7, PRKCH, MRPL10, GLCCI1, IKZF3, FAM43A, MAP3K5, CTNNA1, MAP3K8, RAB11FIP1, PHTF1, MAP2K3, PAQR4, LCP1, MYH9, PHACTR2, CD200, NFATC1, CD84, RAB8B, MYO7A, YWHAH, PASK, ATP2B4, TOP2A,
CMTM8, MYO5A, HNRNPLL, IFI16, CLIC1, GPRIN3, CEP128, RYR1, DTHD1, MYBL2, NEDD9, KIF21A, DEK, CDKN1A, CRIM1, PBXIP1, PIEZO1, ANXA5, CCR5, GFOD1, NAB1, LIMS1, STOM, ASB2, MCC,
ASAP1, SH2D1A, FAM53B, SGPP2, CTLA4, TNFRSF1B, NAP1L4, PLCH2, RHOC, SPAG1, RAB1B, AIM2, ST8SIA1, FRMD4B, OAZ1, PGAM1, ARAP2, LMNB1, NIBAN1, ARHGAP18, TPX2, NR3C1, TRIB1, GLIPR1, TMSB4X,
WNK1, DUSP16, SLC6A6, SMAD1, PLAAT3, CTSB, STK39, FHIP2A, PREX1, DUSP5, AKAP13, KCNK5, FCGR2B, CXCR6, IL21, FYN, MAP7, NEIL3, SH3KBP1, TSPOAP1, HMGB2, DUSP4, SYT11, APOBEC3C, HPRT1,
ZNF282, RBM15, TBK1, NFATC2, GNAI2, MFHAS1, OGDH, GSR, RP11-693N9.2, CD58, IGFBP4, GAPDH, JPT1, TBC1D4, CEBPA, RHOG, MAB21L4, TGFBI, CLTC, WIPF1, IFNG, NUSAP1, IQGAP2, NCAPH, CENPE,
PTPN13, SPRED2, CXCR3, EVC, CASP4, MGAT5, SMAD3, NBEAL2, ATP1B3, HLA-A, TPM4, RAPGEF1, MCM6, ACTG1, MCM2, ITGAL, SYNE1, MXD4, RAC1, RAB10, SLC10A3, AHNAK, TP53INP1, KSR1, MYO6,
SMC4, FGFR2, CCDC50, ZNRF1, MCM5, IGHM, RILPL2, FBXO34, RABGAP1L, POU3F1, TIGIT, TYMS, ZBTB38, SLC1A5, F2R, TOX2, SMG1P4, PDCD1, CLIP1, EVC2, COTL1, PRR5L, SLA, CTTN, TBXAS1

Down-regulated or lower (250):
ABC13-47488600E17.1, ABCB1, ABLIM1, AC000367.1, ACVR1C, ADAMTS10, ADD2, ADD3, ADGRA3, ADGRL1, ADTRP, AEBP1, AGBL3, AK5, ALPK1, ALS2CL, APEX1, ARHGAP32, ARHGEF11, ATF7IP2, ATG9B, ATM, ATP10A, AXIN2, AZIN2,
BACH2, BTN3A3, C1orf162, CA6, CAMK4, CAMKMT, CARINH, CARMIL1, CASP10, CCDC141, CCDC152, CCR12P, CCR7, CD47, CD55, CDC42BPB, CDCA7L, CDH23, CEP41, CERS6, CHD7, CHIT1, CLOCK, CNKSR2, CPLANE1,
CSGALNACT1, CTSF, CTSW, CUBN, CXorf65, DENND5A, DHRS3, DIP2B, DLG4, DPH2, DST, EDAR, EEA1, EGR1, EGR3, EMP1, EMP3, ENPP2, EPB41L3, EPHB4, EPHX2, FAM117B, FAM13A, FAM153A, FAM153B,
FCGRT, FHIT, FLNB, FMN1, FNDC3B, FOXN3, FRY, GABBR1, GAL3ST4, GARRE1, GBP1, GNAQ, GPA33, GRIP1, HAPLN3, HEMGN, HEMK1, HLA-DOA, HSF2, HUS1, HVCN1, IFNGR2, IFT38, IGF1R, IL11RA,
IL23A, IPO11, ITGA5, ITGA6, KANK1, KANSL1L, KAT2A, KCTD12, KIAA1958, KLF2, KLF3, KLF7, KLHL15, LEF1, LRP1, LRRN3, MAL, MAML2, MAML3, MAN1C1, ME3, MGAT4A, MICU3, MINDY1, MLLT3,
MORC2, MPI, MRPS25, MTFR2, MTO1, MYC, MYH3, MYO15B, NAA16, NBPF9, NDFIP1, NELL2, NET1, NFATC3, NFIX, NFKBIZ, NME4, NOTCH2NLA, NPAS2, NR4A1, NUAK2, OSBPL5, PAG1, PCED1A, PDK1,
PECAM1, PFKFB2, PHGDH, PITPNM2, PKIA, PLAG1, PLCL1, PLEKHG5, PLXNA4, PPT2, PRKCA, PRKCG, PRKD3, PRMT2, PSD, PSTPIP2, PTK2, RARG, RASA3, RASGRP1, RBM4B, RFLNB, RGMB, RIN3, RIPOR1,
RIPOR2, ROBO3, RP11-327P2.7, RP11-384B12.2, RP5-1022E24.6, RP5-1187M17.10, RPL29, RPL32, RPL35A, RPL36A, RPS14, RPS23, RPS27A, RPS3A, S1PR1, SAMD3, SATB1, SCML1, SELL, SFMBT2, SH3BP5, SLC12A6, SLC12A7, SLC16A10, SLC22A23,
SLC30A4, SLC39A10, SLC40A1, SLC4A5, SNAPC1, SNTB1, SORL1, SOX4, STAT4, STK38, SUSD4, SVIL, TAF4B, TAMALIN, TCEA3, TENT5A, THEM4, TIMM9, TMEM123, TMEM131L, TMEM45B, TMEM63A, TMSB10, TNFRSF25, TOB1,
TOM1L2, TPM2, TPT1, TRABD2A, TRDMT1, TRIM44, TRMT13, TSHZ2, TSPAN18, TSPAN32, TTC28, TTN, USP44, VIPR1, WHAMM, WHAMMP2, ZBTB18, ZNF135, ZNF24, ZNF300, ZNF493, ZNF516, ZNF652, ZNF711, ZNF91
